corbadrine-7208
Homo sapiens, Enrichr library Old CMAP

Set type: genes differentially expressed after treatment with a drug or compound
Resource: http://www.broadinstitute.org/cmap/

Up-regulated or higher (100):
SEPTIN10 ADTRP AIF1 AMPH AOC2 ATP2A3 BAIAP2 BAIAP3 C1orf54 CAMK2G CBX8 CD8A CDKN2A CPD CRY2 DLC1 EFR3B EPX ERCC6 ERN2 G0S2 GAMT GCNT2 GLS H4C4
H6PD HMOX1 HOXC8 HR ICAM1 IFIT1 IGHA1 INO80D ITSN1 JAK2 JAM3 KCNQ3 KHSRP KLHL22 L3MBTL1 LMBR1L LOC647288 LRRC37A3 LTBP2 LZTS3 MAP3K9 MBNL3 MMP3 MSI1 NDOR1
NEB NFATC1 NIPAL2 NMT1 NPR2 NR2E3 ORAI2 PADI3 PARD6B PCOTH PI4K2A PIGN PIK3R5 PIP4K2B PLCB1 PODNL1 POU1F1 PRB1 PRKDC RAD52 REPS1 RGS2 RHOBTB2 RMND5A ROCK2
SCAPER SERHL2 SGSM3 SIGLEC6 SKP2 SLC12A4 SLC1A3 SLC25A37 SLCO2A1 SNCA SNCG SORBS1 SPI1 SRC SYDE1 TASL TMEM209 TMEM63A TRIM2 UBE2J1 VAMP5 WIPI2 XRCC4 ZER1 ZFYVE9

Down-regulated or lower (100):
ACTN4, ACTR3B, ANAPC2, ANXA2P3, ASB9, ASPHD1, ATP11B, AXIN1, BBC3, BCL9, BMERB1, C1orf159, CAPG, CAPN15, CASP3, CBX7, CCDC85C, CDR2L, CHMP6, CHPF, CHST7, CIDEC, CLDN15, CTDNEP1, CWF19L1,
DHX35, DNA2, DUSP8, EDEM2, ELOVL4, ENAH, FOXC1, GATB, GJA1, GLI3, HAUS6, HIRA, IL4R, JUNB, KAT2A, KCNMB4, KIAA0753, KMT5A, LINS1, LMNB1, LOC730101, LRRC20, MAGEH1, MBIP, METTL2B,
MINDY1, MINDY3, MKS1, MRM1, MTMR11, NIP7, NOTCH1, PELP1, PEX12, PKN1, POLR3F, PRKX, PRR7, PTPRU, RAC3, RAMP1, RBL1, RECQL4, RETREG3, RP2, RPRM, RTL10, SEMA4D, SGMS1, SKIC2,
SLC25A23, SLC27A6, SLC2A4RG, SLC31A2, SLCO4A1, STBD1, STXBP2, SUPT3H, TAP1, TMEM62, TNFSF13, TOPORS, TPST2, TRAPPC13, TRAPPC14, TRPM4, TTF2, TWF2, UBQLN4, ZNF189, ZNF226, ZNF250, ZNF273, ZNF276, ZNF675
